# CRCGN017_MCF10A.WT.HP_24H:N04

Organism: Homo sapiens
Source: Harmonizome dataset Carcinogenome Chemical Perturbation Carcinogenicity Signatures
Set type: small molecule perturbation
Association: gene-small molecule perturbation associations by differential expression of gene following small molecule perturbation
Measurement: gene expression by L1000 assay

3,3'-dimethylbenzidine.2hcl 98.8 um perturbation at 24 h in MCF10A.WT.HP (Carcinogenome)

Increased expression (22):
RRS1 CARMIL1 MAST2 HMOX1 SPAG4 SLC37A4 METRN USP6NL TATDN2 CASP10 RALA CEBPD VAV3 EEF1A2 HKDC1 GPA33 TIMM22 HOXA5 SLC25A10 FIS1 RNF11 PHACTR4

Decreased expression (31):
KRT14, MAPK13, PCNA, CHMP4B, HMG20B, KIF14, CD81, MPC2, TLCD3A, C2CD5, IGFBP7, MT2A, FABP5, SLC22A3, SLIT2, THAP11, CTNND1, HS2ST1, PANK2, APMAP, SNRPB, IST1, MIS18BP1, IPCEF1, TASP1,
DDRGK1, SEC23B, CD320, RCBTB1, PFN1, KIF15
